Organism: Homo sapiens
Source: Harmonizome dataset CMAP Signatures of Differentially Expressed Genes for Small Molecules
Set type: small molecule perturbation
Association: gene-small molecule associations by differential expression of gene following small molecule perturbation
Measurement: gene expression by microarray

Increased expression (99):
- ABCD4 (ATP binding cassette subfamily D member 4)
- ACOT11 (acyl-CoA thioesterase 11)
- ADAP2 (ArfGAP with dual PH domains 2)
- AP5Z1 (adaptor related protein complex 5 subunit zeta 1)
- APOLD1 (apolipoprotein L domain containing 1)
- AR (androgen receptor)
- ARHGEF2 (Rho/Rac guanine nucleotide exchange factor 2)
- ARIH2 (ariadne RBR E3 ubiquitin protein ligase 2)
- ATP11A (ATPase phospholipid transporting 11A)
- AURKA (aurora kinase A)
- BCAM (basal cell adhesion molecule (Lutheran blood group))
- BIN1 (bridging integrator 1)
- CBX7 (chromobox 7)
- CD55 (CD55 molecule (Cromer blood group))
- CEACAM6 (CEA cell adhesion molecule 6)
- CHAC1 (ChaC glutathione specific gamma-glutamylcyclotransferase 1)
- CHKB (choline kinase beta)
- CHPF2 (chondroitin polymerizing factor 2)
- CREBZF (CREB/ATF bZIP transcription factor)
- CRYBG2 (crystallin beta-gamma domain containing 2)
- CTAGE9 (CTAGE family member 9)
- CTDSPL (CTD small phosphatase like)
- CUL9 (cullin 9)
- CYRIB (CYFIP related Rac1 interactor B)
- DACH1 (dachshund family transcription factor 1)
- DDIT4 (DNA damage inducible transcript 4)
- DIO2 (iodothyronine deiodinase 2)
- DLX2 (distal-less homeobox 2)
- DOK4 (docking protein 4)
- DST (dystonin)
- ESRRA (estrogen related receptor alpha)
- FADS3 (fatty acid desaturase 3)
- FUT4 (fucosyltransferase 4)
- GADD45B (growth arrest and DNA damage inducible beta)
- GPATCH2L (G-patch domain containing 2 like)
- GRTP1 (growth hormone regulated TBC protein 1)
- HADHA (hydroxyacyl-CoA dehydrogenase trifunctional multienzyme complex subunit alpha)
- HFE (homeostatic iron regulator)
- HPS4 (HPS4 biogenesis of lysosomal organelles complex 3 subunit 2)
- IL4R (interleukin 4 receptor)
- INHBE (inhibin subunit beta E)
- INPP4A (inositol polyphosphate-4-phosphatase type I A)
- IRF2BP1 (interferon regulatory factor 2 binding protein 1)
- KAT2A (lysine acetyltransferase 2A)
- LOC730101 (uncharacterized LOC730101)
- LRRC37A3 (leucine rich repeat containing 37 member A3)
- LTK (leukocyte receptor tyrosine kinase)
- MAN2C1 (mannosidase alpha class 2C member 1)
- MAP3K12 (mitogen-activated protein kinase kinase kinase 12)
- MPZL1 (myelin protein zero like 1)
- MRNIP (MRN complex interacting protein)
- MTMR3 (myotubularin related protein 3)
- MXD4 (MAX dimerization protein 4)
- MZF1 (myeloid zinc finger 1)
- N4BP3 (NEDD4 binding protein 3)
- NBL1 (NBL1, DAN family BMP antagonist)
- NCAPH2 (non-SMC condensin II complex subunit H2)
- NFATC1 (nuclear factor of activated T cells 1)
- NHERF2 (NHERF family PDZ scaffold protein 2)
- NPIPB3 (nuclear pore complex interacting protein family member B3)
- OTUD3 (OTU deubiquitinase 3)
- OVOL2 (ovo like zinc finger 2)
- PLEKHM1 (pleckstrin homology and RUN domain containing M1)
- PTPRF (protein tyrosine phosphatase receptor type F)
- RAB36 (RAB36, member RAS oncogene family)
- RANBP3 (RAN binding protein 3)
- RBM34 (RNA binding motif protein 34)
- REPS2 (RALBP1 associated Eps domain containing 2)
- RERE (arginine-glutamic acid dipeptide repeats)
- RGS12 (regulator of G protein signaling 12)
- RNF19B (ring finger protein 19B)
- RNF41 (ring finger protein 41)
- RPAP2 (RNA polymerase II associated protein 2)
- RUFY3 (RUN and FYVE domain containing 3)
- SH3TC1 (SH3 domain and tetratricopeptide repeats 1)
- SLC7A11 (solute carrier family 7 member 11)
- SNAPC4 (small nuclear RNA activating complex polypeptide 4)
- SRC (SRC proto-oncogene, non-receptor tyrosine kinase)
- STX7 (syntaxin 7)
- SYNGR1 (synaptogyrin 1)
- TAF1 (TATA-box binding protein associated factor 1)
- TBX19 (T-box transcription factor 19)
- THBD (thrombomodulin)
- TLE4 (TLE family member 4, transcriptional corepressor)
- TMEM62 (transmembrane protein 62)
- TMEM63A (transmembrane protein 63A)
- TRPM2 (transient receptor potential cation channel subfamily M member 2)
- TTLL5 (tubulin tyrosine ligase like 5)
- UPP1 (uridine phosphorylase 1)
- USH2A (usherin)
- USP34 (ubiquitin specific peptidase 34)
- UTRN (utrophin)
- VAMP2 (vesicle associated membrane protein 2)
- VLDLR (very low density lipoprotein receptor)
- WSB1 (WD repeat and SOCS box containing 1)
- YY2 (YY2 transcription factor)
- ZBTB7B (zinc finger and BTB domain containing 7B)
- ZNF571 (zinc finger protein 571)
- ZNF589 (zinc finger protein 589)

Decreased expression (98):
- ABHD17B (abhydrolase domain containing 17B, depalmitoylase)
- ACYP1 (acylphosphatase 1)
- ALDOC (aldolase, fructose-bisphosphate C)
- ANKRD13C-DT (ANKRD13C divergent transcript)
- ATG4A (autophagy related 4A cysteine peptidase)
- BAGE (B melanoma antigen)
- BAHD1 (bromo adjacent homology domain containing 1)
- BCORL1 (BCL6 corepressor like 1)
- BIN3 (bridging integrator 3)
- C6orf47 (chromosome 6 open reading frame 47)
- CARD8 (caspase recruitment domain family member 8)
- CBX8 (chromobox 8)
- CEBPA (CCAAT enhancer binding protein alpha)
- CINP (cyclin dependent kinase 2 interacting protein)
- CRTAP (cartilage associated protein)
- CTSV (cathepsin V)
- CYP20A1 (cytochrome P450 family 20 subfamily A member 1)
- DHDDS (dehydrodolichyl diphosphate synthase subunit)
- DSCAM (DS cell adhesion molecule)
- EDC3 (enhancer of mRNA decapping 3)
- EFHD1 (EF-hand domain family member D1)
- EMD (emerin)
- FA2H (fatty acid 2-hydroxylase)
- FAAP24 (FA core complex associated protein 24)
- FAIM (Fas apoptotic inhibitory molecule)
- FANCC (FA complementation group C)
- FHOD1 (formin homology 2 domain containing 1)
- FKBP10 (FKBP prolyl isomerase 10)
- FLVCR2 (FLVCR choline and putative heme transporter 2)
- FOXRED2 (FAD dependent oxidoreductase domain containing 2)
- FPGS (folylpolyglutamate synthase)
- FURIN (furin, paired basic amino acid cleaving enzyme)
- GALE (UDP-galactose-4-epimerase)
- GLTP (glycolipid transfer protein)
- GNA12 (G protein subunit alpha 12)
- GRB7 (growth factor receptor bound protein 7)
- GTF2F2 (general transcription factor IIF subunit 2)
- HIRA (histone cell cycle regulator)
- HLA-J (major histocompatibility complex, class I, J (pseudogene))
- HSPA2 (heat shock protein family A (Hsp70) member 2)
- HYAL2 (hyaluronidase 2)
- KCTD20 (potassium channel tetramerization domain containing 20)
- KRI1 (KRI1 homolog)
- LRFN3 (leucine rich repeat and fibronectin type III domain containing 3)
- MBNL3 (muscleblind like splicing regulator 3)
- MBTD1 (mbt domain containing 1)
- MBTPS2 (membrane bound transcription factor peptidase, site 2)
- MCMBP (minichromosome maintenance complex binding protein)
- METTL16 (methyltransferase 16, RNA N6-adenosine)
- MICALL2 (MICAL like 2)
- MINDY1 (MINDY lysine 48 deubiquitinase 1)
- MMD (monocyte to macrophage differentiation associated)
- MPI (mannose phosphate isomerase)
- MTG1 (mitochondrial ribosome associated GTPase 1)
- MYO1E (myosin IE)
- NAGPA (N-acetylglucosamine-1-phosphodiester alpha-N-acetylglucosaminidase)
- NR1H2 (nuclear receptor subfamily 1 group H member 2)
- NRGN (neurogranin)
- NUS1P3 (NUS1 pseudogene 3)
- ODF2 (outer dense fiber of sperm tails 2)
- OSMR (oncostatin M receptor)
- PADI2 (peptidyl arginine deiminase 2)
- PAFAH1B2 (platelet activating factor acetylhydrolase 1b catalytic subunit 2)
- PGGT1B (protein geranylgeranyltransferase type I subunit beta)
- PGP (phosphoglycolate phosphatase)
- PIGH (phosphatidylinositol glycan anchor biosynthesis class H)
- PIN1 (peptidylprolyl cis/trans isomerase, NIMA-interacting 1)
- PLCB3 (phospholipase C beta 3)
- PRICKLE3 (prickle planar cell polarity protein 3)
- PRR3 (proline rich 3)
- PYCR3 (pyrroline-5-carboxylate reductase 3)
- RBM41 (RNA binding motif protein 41)
- RIPK1 (receptor interacting serine/threonine kinase 1)
- SCD5 (stearoyl-CoA desaturase 5)
- SETD6 (SET domain containing 6, protein lysine methyltransferase)
- SETMAR (SET and mariner transposase domain methyltransferase)
- SH2D4A (SH2 domain containing 4A)
- SLC2A6 (solute carrier family 2 member 6)
- SLC39A7 (solute carrier family 39 member 7)
- SLC41A3 (solute carrier family 41 member 3)
- SMCO4 (single-pass membrane protein with coiled-coil domains 4)
- SPSB1 (splA/ryanodine receptor domain and SOCS box containing 1)
- TBC1D17 (TBC1 domain family member 17)
- TBCCD1 (TBCC domain containing 1)
- TFAP4 (transcription factor AP-4)
- TIMM50 (translocase of inner mitochondrial membrane 50)
- TRABD (TraB domain containing)
- TRIM25 (tripartite motif containing 25)
- TTC4 (tetratricopeptide repeat domain 4)
- TUBA3C (tubulin alpha 3c)
- UBE2L6 (ubiquitin conjugating enzyme E2 L6)
- USP5 (ubiquitin specific peptidase 5)
- WDR4 (WDR4 tRNA N7-guanosine methyltransferase non-catalytic subunit)
- ZBED1 (zinc finger BED-type containing 1)
- ZMAT5 (zinc finger matrin-type 5)
- ZNF226 (zinc finger protein 226)
- ZNF510 (zinc finger protein 510)
- ZNF611 (zinc finger protein 611)

Gene set: flunarizine-7412
